LJP005 BT20 24H-erlotinib-0.12
Homo sapiens, Enrichr library LINCS L1000 Chem Pert

Set type: genes differentially expressed after treatment with a drug or compound
Resource: https://clue.io/

Up-regulated or higher (23):
ABHD4 AKR1C3 ALDH2 C3 CCL20 CLDN3 CLDN4 CPB1 GRB7 H2AC6 HLA-DQA1 HMOX1 IGL KRT17 MAN1A1 RAB31 SELENOP SEMA3C SERINC5 SOCS1 SOCS2 TMT1A VTCN1

Down-regulated or lower (14):
AK4 AP2B1 CD44 CDC42 DPYSL2 DUSP4 EMP3 GPRC5A KLK11 NRP1 PEG3 PTGER4 S100A10 UBE2E3
